Organism: Homo sapiens
Source: Harmonizome dataset Carcinogenome Chemical Perturbation Carcinogenicity Signatures
Set type: small molecule perturbation
Association: gene-small molecule perturbation associations by differential expression of gene following small molecule perturbation
Measurement: gene expression by L1000 assay

Increased expression (8):
FOS, HBA1, SRC, MSRA, TIMM22, IKBKE, KIF5C, DENND2D

Decreased expression (17):
MRPS2, PAEP, SCYL3, PPP1R26, DNAJA3, AKR7A2, TENT4A, PARVB, HSPA8, CANT1, OXA1L, TRAPPC3, TOMM40, PNOC, UBAC1, PRR5, FAM193A

Gene set: CRCGN015_MCF10A.WT.HP_24H:K14
aspirin 33.1 um perturbation at 24 h in MCF10A.WT.HP (Carcinogenome)
